Organism: Homo sapiens
Source: Enrichr library LINCS L1000 Chem Pert
Set type: genes differentially expressed after treatment with a drug or compound
Resource: https://clue.io/

Up-regulated or higher (88):
- PROS1 (protein S)
- ICAM1 (intercellular adhesion molecule 1)
- PBXIP1 (PBX homeobox interacting protein 1)
- NEDD9 (neural precursor cell expressed, developmentally down-regulated 9)
- RNASET2 (ribonuclease T2)
- GPR137B (G protein-coupled receptor 137B)
- ESR1 (estrogen receptor 1)
- SQSTM1 (sequestosome 1)
- STC2 (stanniocalcin 2)
- FN1 (fibronectin 1)
- TSPAN31 (tetraspanin 31)
- SPARC (secreted protein acidic and cysteine rich)
- IGBP1 (immunoglobulin binding protein 1)
- SRPX (sushi repeat containing protein X-linked)
- ALDH5A1 (aldehyde dehydrogenase 5 family member A1)
- TGFBR2 (transforming growth factor beta receptor 2)
- FNBP1 (formin binding protein 1)
- BPTF (bromodomain PHD finger transcription factor)
- COLEC12 (collectin subfamily member 12)
- DUSP6 (dual specificity phosphatase 6)
- RGCC (regulator of cell cycle)
- TPD52 (tumor protein D52)
- PAQR6 (progestin and adipoQ receptor family member 6)
- NEU1 (neuraminidase 1)
- MT1X (metallothionein 1X)
- MME (membrane metalloendopeptidase)
- SPARCL1 (SPARC like 1)
- TFPI (tissue factor pathway inhibitor)
- FOXO4 (forkhead box O4)
- TPP1 (tripeptidyl peptidase 1)
- RTN2 (reticulon 2)
- IGF2BP3 (insulin like growth factor 2 mRNA binding protein 3)
- ABLIM1 (actin binding LIM protein 1)
- SLC38A2 (solute carrier family 38 member 2)
- CRYBG1 (crystallin beta-gamma domain containing 1)
- DUSP4 (dual specificity phosphatase 4)
- LAMP2 (lysosome associated membrane protein 2)
- GBP2 (guanylate binding protein 2)
- NPIPB3 (nuclear pore complex interacting protein family member B3)
- IFITM1 (interferon induced transmembrane protein 1)
- CX3CR1 (C-X3-C motif chemokine receptor 1)
- RNASE4 (ribonuclease A family member 4)
- SELENOP (selenoprotein P)
- ASMTL (acetylserotonin O-methyltransferase like)
- MAF (MAF bZIP transcription factor)
- ABCC3 (ATP binding cassette subfamily C member 3)
- EDNRB (endothelin receptor type B)
- ACKR3 (atypical chemokine receptor 3)
- CHI3L1 (chitinase 3 like 1)
- BHLHE41 (basic helix-loop-helix family member e41)
- ACTA2 (actin alpha 2, smooth muscle)
- MAGED2 (MAGE family member D2)
- CPS1 (carbamoyl-phosphate synthase 1)
- ADIRF (adipogenesis regulatory factor)
- DOK5 (docking protein 5)
- ANG (angiogenin)
- ANKRD36B (ankyrin repeat domain 36B)
- HLA-E (major histocompatibility complex, class I, E)
- STX7 (syntaxin 7)
- LDLR (low density lipoprotein receptor)
- ORAI3 (ORAI calcium release-activated calcium modulator 3)
- CLIC5 (CLIC family member 5)
- GSN (gelsolin)
- ZNF91 (zinc finger protein 91)
- PDGFD (platelet derived growth factor D)
- FABP7 (fatty acid binding protein 7)
- HMG20B (high mobility group 20B)
- CD99 (CD99 molecule (Xg blood group))
- PDGFRA (platelet derived growth factor receptor alpha)
- TICAM1 (TIR domain containing adaptor molecule 1)
- CFD (complement factor D)
- TM4SF1 (transmembrane 4 L six family member 1)
- SLC2A3 (solute carrier family 2 member 3)
- CDIPT (CDP-diacylglycerol--inositol 3-phosphatidyltransferase)
- FAS (Fas cell surface death receptor)
- GPM6B (glycoprotein M6B)
- FLNB (filamin B)
- VAMP1 (vesicle associated membrane protein 1)
- ABCA8 (ATP binding cassette subfamily A member 8)
- CBLB (Cbl proto-oncogene B)
- EGFR (epidermal growth factor receptor)
- PTCH1 (patched 1)
- SULT1A1 (sulfotransferase family 1A member 1)
- OLFML3 (olfactomedin like 3)
- SST (somatostatin)
- TTC3 (tetratricopeptide repeat domain 3)
- IDH1 (isocitrate dehydrogenase (NADP(+)) 1)
- KCNJ2 (potassium inwardly rectifying channel subfamily J member 2)

Down-regulated or lower (45):
CCNF CTPS1 MMP9 KIF18B LTF CDC7 MICAL2 SMC1A DTL CA12 POLE2 MCM2 JMJD6 RRM2 PPP1R3C MCM6 RAD51 SSX2IP EZH2 GRWD1 GINS2 NUSAP1 DNAJC9 PCNA ATAD2
CENPU ICMT MEIS2 TRIP13 MCM4 CYP1B1 RFC2 GINS1 TYMS CCNE2 CDC45 MCM10 BIRC5 CDC6 CDCA4 TUBG1 FEN1 MYCBP GEM MLLT11

Gene set: LJP005 MDAMB231 24H-GDC-0980-10
